Organism: Mus musculus (genes given as human orthologs)
Source: ChEA3 benchmark signatures
Content: genes that go down after a single transcription factor is knocked out, knocked down or overexpressed (GEO study)

Genes (138):
- ADCY8 (adenylate cyclase 8)
- GULP1 (GULP PTB domain containing engulfment adaptor 1)
- KCNMB1 (potassium calcium-activated channel subfamily M regulatory beta subunit 1)
- GMNC (geminin coiled-coil domain containing)
- SULT1C2 (sulfotransferase family 1C member 2)
- MTURN (maturin, neural progenitor differentiation regulator homolog)
- ADRB3 (adrenoceptor beta 3)
- NRG4 (neuregulin 4)
- EFCAB10 (EF-hand calcium binding domain 10)
- SNTN (sentan, cilia apical structure protein)
- ANO5 (anoctamin 5)
- MLF1 (myeloid leukemia factor 1)
- TMED6 (transmembrane p24 trafficking protein 6)
- SPA17 (sperm autoantigenic protein 17)
- NME5 (NME/NM23 family member 5)
- CCNI (cyclin I)
- ADGRG2 (adhesion G protein-coupled receptor G2)
- RORC (RAR related orphan receptor C)
- HMGN3 (high mobility group nucleosomal binding domain 3)
- FAM13A (family with sequence similarity 13 member A)
- LCE3B (late cornified envelope 3B)
- AGR3 (anterior gradient 3, protein disulphide isomerase family member)
- ANGPT1 (angiopoietin 1)
- GPRASP3 (G protein-coupled receptor associated sorting protein family member 3)
- PPIL6 (peptidylprolyl isomerase like 6)
- MIR568 (microRNA 568)
- FERMT1 (FERM domain containing kindlin 1)
- TEF (TEF transcription factor, PAR bZIP family member)
- GSTT1 (glutathione S-transferase theta 1)
- PAX8 (paired box 8)
- DNAH12 (dynein axonemal heavy chain 12)
- CD79A (CD79a molecule)
- B4GALNT2 (beta-1,4-N-acetyl-galactosaminyltransferase 2 (SID blood group))
- RDH16 (retinol dehydrogenase 16)
- SLC43A1 (solute carrier family 43 member 1)
- LGALS2 (galectin 2)
- TLCD4 (TLC domain containing 4)
- DCBLD2 (discoidin, CUB and LCCL domain containing 2)
- CLIC6 (CLIC family member 6)
- RRS1 (regulator of ribosome synthesis 1)
- FOLR1 (folate receptor alpha)
- GSTM5 (glutathione S-transferase mu 5)
- CFTR (CF transmembrane conductance regulator)
- SLC26A3 (solute carrier family 26 member 3)
- TCEAL1 (transcription elongation factor A like 1)
- CLDN10 (claudin 10)
- SNORA2C (small nucleolar RNA, H/ACA box 2C)
- GREB1 (growth regulating estrogen receptor binding 1)
- ACSM3 (acyl-CoA synthetase medium chain family member 3)
- CLDN22 (claudin 22)
- MMD2 (monocyte to macrophage differentiation associated 2)
- ST6GALNAC5 (ST6 N-acetylgalactosaminide alpha-2,6-sialyltransferase 5)
- SMIM5 (small integral membrane protein 5)
- SULT1E1 (sulfotransferase family 1E member 1)
- SNORD57 (small nucleolar RNA, C/D box 57)
- SYT14 (synaptotagmin 14)
- CLDN2 (claudin 2)
- CUZD1 (CUB and zona pellucida like domains 1)
- SPAG6 (sperm associated antigen 6)
- ACP3 (acid phosphatase 3)
- GJB3 (gap junction protein beta 3)
- MORN4 (MORN repeat containing 4)
- LRP2 (LDL receptor related protein 2)
- BPI (bactericidal permeability increasing protein)
- PPP1R36 (protein phosphatase 1 regulatory subunit 36)
- TMEM212 (transmembrane protein 212)
- FOSB (FosB proto-oncogene, AP-1 transcription factor subunit)
- RSPH4A (radial spoke head component 4A)
- SNORD33 (small nucleolar RNA, C/D box 33)
- MMP7 (matrix metallopeptidase 7)
- HNF1B (HNF1 homeobox B)
- PRM1 (protamine 1)
- BHLHE41 (basic helix-loop-helix family member e41)
- CXCR5 (C-X-C motif chemokine receptor 5)
- MOGAT1 (monoacylglycerol O-acyltransferase 1)
- SQOR (sulfide quinone oxidoreductase)
- GPX3 (glutathione peroxidase 3)
- MCOLN3 (mucolipin TRP cation channel 3)
- CELSR1 (cadherin EGF LAG seven-pass G-type receptor 1)
- MIR122 (microRNA 122)
- CDA (cytidine deaminase)
- TST (thiosulfate sulfurtransferase)
- PCK1 (phosphoenolpyruvate carboxykinase 1)
- CCL28 (C-C motif chemokine ligand 28)
- CAPSL (calcyphosine like)
- PERP (p53 apoptosis effector related to PMP22)
- MUCL1 (mucin like 1)
- S100A1 (S100 calcium binding protein A1)
- ERBB4 (erb-b2 receptor tyrosine kinase 4)
- FMO3 (flavin containing dimethylaniline monoxygenase 3)
- CIART (circadian associated repressor of transcription)
- KCNK1 (potassium two pore domain channel subfamily K member 1)
- TTC8 (tetratricopeptide repeat domain 8)
- PPARGC1A (PPARG coactivator 1 alpha)
- INMT (indolethylamine N-methyltransferase)
- DCDC2 (doublecortin domain containing 2)
- SLC9A3 (solute carrier family 9 member A3)
- TINAG (tubulointerstitial nephritis antigen)
- HMGN5 (high mobility group nucleosome binding domain 5)
- PER3 (period circadian regulator 3)
- CALML4 (calmodulin like 4)
- ELF3 (E74 like ETS transcription factor 3)
- RBM11 (RNA binding motif protein 11)
- SFXN1 (sideroflexin 1)
- DNAAF11 (dynein axonemal assembly factor 11)
- RASD1 (ras related dexamethasone induced 1)
- BBOX1 (gamma-butyrobetaine hydroxylase 1)
- ACSM5 (acyl-CoA synthetase medium chain family member 5)
- ENKUR (enkurin, TRPC channel interacting protein)
- DAO (D-amino acid oxidase)
- SRD5A2 (steroid 5 alpha-reductase 2)
- FIGN (fidgetin, microtubule severing factor)
- SLC4A4 (solute carrier family 4 member 4)
- PRRG4 (proline rich and Gla domain 4)
- ZYG11A (zyg-11 family member A, cell cycle regulator)
- NR1I3 (nuclear receptor subfamily 1 group I member 3)
- SUSD4 (sushi domain containing 4)
- USP50 (ubiquitin specific peptidase 50)
- NAP1L3 (nucleosome assembly protein 1 like 3)
- ACSBG1 (acyl-CoA synthetase bubblegum family member 1)
- CHAD (chondroadherin)
- FAM216B (family with sequence similarity 216 member B)
- GSTA4 (glutathione S-transferase alpha 4)
- PTPRZ1 (protein tyrosine phosphatase receptor type Z1)
- CELSR2 (cadherin EGF LAG seven-pass G-type receptor 2)
- ANKEF1 (ankyrin repeat and EF-hand domain containing 1)
- SNORD68 (small nucleolar RNA, C/D box 68)
- ATP1B1 (ATPase Na+/K+ transporting subunit beta 1)
- ART3 (ADP-ribosyltransferase 3 (inactive))
- PLET1 (placenta expressed transcript 1)
- HYDIN (HYDIN axonemal central pair apparatus protein)
- CDH19 (cadherin 19)
- DBP (D-box binding PAR bZIP transcription factor)
- CALML3 (calmodulin like 3)
- SYT10 (synaptotagmin 10)
- CFAP144P1 (CFAP144 pseudogene 1)
- EPCAM (epithelial cell adhesion molecule)
- MEIG1 (meiosis/spermiogenesis associated 1)

Experiment: MYC OE MOUSE GSE55272 CREEDSID GENE 1826 DOWN
